Organism: Mus musculus
Source: Enrichr library TF Perturbations Followed by Expression
Set type: genes differentially expressed after knockdown, knockout, mutation or overexpression of the named gene
Resource: http://www.ncbi.nlm.nih.gov/geo/

Up-regulated or higher (254):
Furin Snrnp40 Ptgis Rps21 Prr13 Speg Tdg Paf1 Snx17 Rgs19 Serpine1 Sat1 Phldb2 Bag1 Slc2a1 Pde4b Nme1 Cyrib Romo1 Clec4d Bcl3 Rell1 Ddx21 Lilrb4a Ifrd1
Tnfaip6 Tnc Ereg Uba2 S100a10 Spp1 Tor2a Myl7 Polr2l Atf3 Myc Ndufa2 Eif3i Prg4 Pdpn Fpr2 Dram1 Ddx39a Tubb2b Akap12 Slc15a3 Dbr1 Odc1 Mrpl13 Trub2
Coro1a Snrpa1 Rnf115 Sptlc2 Uck2 Ran Mvp Cxcl5 Zcchc7 Morf4l2 Rpl17 Tkt Pdgfc Ppbp Tgfb2 Eif1 Usp53 Wsb1 Fem1b Fam13b Bcr Lrg1 Rrad Gadd45g Vegfd
Cd52 Tstd2 Itgb2 Nipsnap2 Pgd Slc38a2 Rnpc3 Hbegf Plac8 Egr2 Ell2 Sertad1 Pawr Llph Ugdh Tgfbi Cyb561 Cav3 Rrp12 Mical1 Skap2 Ankrd13c Ccn2 Mrpl52 Casp8ap2
Vasn Chd6 Laptm5 Wdr75 Fxyd5 Ch25h Snhg1 Cpeb2 Mid1ip1 Il6 Syt12 Tmbim1 Nfil3 Mcub Foxn2 Cxcl2 Uap1 Tubb6 Snhg6 Ptgds Aldh1a2 Gnl3 Tubb2a Ccl17 Tmem51
Myh7 Pdgfa Ptpn2 Sdc4 SAA3P MT2A Ankrd10 Rexo4 Cstb Socs3 Azin1 Vps37c Egr1 Prmt2 Sec11c Plscr2 Exosc8 Apex1 Fhl1 Scgb3a1 Adam9 Hspa1a Hspa1b Cxcl1 Ier3
Snhg8 Cd53 Ifitm1 Rab29 Gas5 Myo9b Cxcl14 Cytip Snrpe CSF2RBP1 Ier2 Tuba1b Rwdd1 Ccl2 Clec7a Ctss Grwd1 Nppa Rpl3 Thbs1 Klhl2 Ccl7 Tnnt1 Tyrobp Spcs3
S100a4 Tuba1c Emp1 Rrp15 Ube2r2 Gnl2 Lgals3 Eef1b2 Ofd1 P2ry6 Lst1 Cmtm6 Phlda1 Ttc13 Tmed9 Cd24a MARC2 Mob1b Capg Cks1b Tfpi2 Icam1 Cd14 Stbd1 Thbs4
Arpc2 Fos Helz2 Osmr Casp4 Hp Tbc1d24 Anp32b Lcn2 Ptprc Xirp1 Rpn1 Lrrc8a Alox5ap Arf6 Psat1 Leng1 Tmx1 Plin2 S100a9 Rab6b Gadd45a Tlr1 Ptx3 Larp4b
Creld2 Fstl1 Rpl14 Ampd3 Adamts1 Rras2 Ywhaz Timp1 Naf1 Il33 Ifi211 Nucb2 Nfkbiz Ctps1 Slc39a1 Snord47 Rasl11b Btg1 Mapkapk5 Iah1 Mmp3 Cd44 S100a8 Preb S100a6
Snhg5 Plscr1 Tuba1a Rb1

Down-regulated or lower (302):
Abca2 Abcc9 Acaa2 Acot1 Acot2 Acox1 Acsl1 Adhfe1 Adra1b Ahcyl1 Ak3 Akap1 Akt1 Aldh4a1 Aldh6a1 Aldob Alkbh5 Amd1 Ank1 Ano10 Anp32a Apbb1 Aplp2 Apoe Aqp1
Arf1 Arhgap20 Arhgap10 Asb8 Atm Atp8a1 B3gnt2 Babam2 Bach2 Bcam Bcat2 Bckdhb Bdh1 Bicd2 Bsg C1qa Cacnb2 Cavin2 Ccnd3 Ccndbp1 Ccni Cd34 Cd99 Cep85 Ckap5
Cmtr1 Cops6 Coro6 Cpt1b Creg1 Csde1 Csnk1e Ctnnb1 Ctsf Cul3 Cygb Dag1 Dbt Dcakd Dcn Dctn1 Ddit4 Dgat2 Dusp18 Dync1li1 Dynlt3 Echs1 Ednra Efnb3 Ehhadh
Eif4a1 Eif5a Emcn Enpp5 Epn2 Fah Fam81a Fastk Fbln1 Fbn1 Fbp2 Fbxo32 Fbxo8 Fitm1 Fli1 Fxyd1 Fzd4 Gabarap Galnt2 Gata4 Gata6 Gcdh Get3 Gna12 Gorasp2
Got1 Got2 Gpcpd1 Gphn Gstk1 Gstm1 Gstm2 Gucy1b1 H1f0 Hadha Hccs Hdac11 Herpud1 Hk1 Hmgcs2 Cpd Hspb7 Idh3a Ifngr2 Ift70b Igf2r Immt Isca1 Islr Isoc1
Itga6 Itgb1 Ivd Jph2 Kcnip2 Kcnj11 Kif13a Kif21a Klf15 Klhl24 Kpna3 Kyat3 Laptm4a Ldb1 Lgals3bp Lgals4 Lgals8 Lgals9 Lims1 Lims2 Lipe Lpcat3 Ltbp4 Lum Malat1
Map3k4 Map3k5 Mccc2 Mcrip2 Mef2a Mef2c Mlf2 Mlycd Mrpl9 Msn Psap Mxi1 Myh6 Myl9 Nampt Nedd4 Neo1 Npc1 Nudcd3 Oaz2 Ogn Pccb Pcmtd1 Pcmtd2 Pcp4l1
Pcsk6 Pcyt1a Pde2a Pde4dip Pde7a Pdha1 Pdia3 Pdk2 Pecam1 Pef1 Pex19 Pfdn1 Pfkfb1 Pfn1 Phospho2 Pik3r1 Pin1 Pja2 Pkia Pknox1 Plbd1 Plekhf1 Pln Plpp7 Pm20d1
Ppara Ppargc1a Ppargc1b Ppil2 Ppp1ca Ppp1r3c Ppp4c Prdx6 Prmt5 Prnp Prpf8 Prps1 Psmd8 Psme4 Pten Ptgr2 Pum1 Pxmp2 Tns1 Rab12 Rab18 Rab3a Rabac1 Rad23a Ralgapa1
Ranbp9 Rarb Rasal2 Rbfox1 Rbl2 Rbm6 Rbpms Retreg1 Rgs2 Rgs5 Rhob Rhoj Rnf13 Rnf167 Rraga Rsl1d1 Rtn2 S1pr1 Sars2 Scn5a Sec14l1 Selenbp1 Serinc1 Sgca Sgms1
Sgta Shank3 Sirt2 Slc25a11 Slc25a13 Slc25a42 Slc27a1 Slc29a1 Slc2a4 Slc38a3 Slc46a3 Smyd1 Snrpn Sod3 Sorbs1 Sp3 Sparcl1 Sqstm1 Add1 Srsf5 Stom Suclg2 Swi5 Synpo2 Tbx5
Tcf25 Tecr Tfb2m Tiprl Tle5 Tmbim4 Tmcc3 Tmem242 Tmem38a Tnrc6b Tomm40 Tpr Trim35 Trmt5 Tsc2 Tspyl1 Ttc1 Txnip Ube2d1 Ucp3 Ulk1 Usp8 Vegfb Vps72 Zbtb20
Zfyve21 Znfx1

Gene list: KLF15 KO MOUSE GSE53231 CREEDSID GENE 446
Study: GSE53231
